Organism: Homo sapiens
Source: Harmonizome dataset Carcinogenome Chemical Perturbation Carcinogenicity Signatures
Set type: small molecule perturbation
Association: gene-small molecule perturbation associations by differential expression of gene following small molecule perturbation
Measurement: gene expression by L1000 assay

Increased expression (7):
ID2, HOXA5, CDKN1B, GADD45A, RPP38, DENND2D, SRC

Decreased expression (16):
- MRPS2 (mitochondrial ribosomal protein S2)
- PSMB8 (proteasome 20S subunit beta 8)
- JMJD6 (jumonji domain containing 6, arginine demethylase and lysine hydroxylase)
- TLCD3A (TLC domain containing 3A)
- PAEP (progestagen associated endometrial protein)
- ERC2 (ELKS/RAB6-interacting/CAST family member 2)
- SEC16A (SEC16 homolog A, endoplasmic reticulum export factor)
- HMGCS1 (3-hydroxy-3-methylglutaryl-CoA synthase 1)
- PPP1R26 (protein phosphatase 1 regulatory subunit 26)
- PDZD8 (PDZ domain containing 8)
- MSMO1 (methylsterol monooxygenase 1)
- LRPAP1 (LDL receptor related protein associated protein 1)
- PMPCA (peptidase, mitochondrial processing subunit alpha)
- BDH1 (3-hydroxybutyrate dehydrogenase 1)
- CXCL8 (C-X-C motif chemokine ligand 8)
- SYNE2 (spectrin repeat containing nuclear envelope protein 2)

Gene set: CRCGN016_MCF10A.WT.HP_24H:O10
estrone 102.15 um perturbation at 24 h in MCF10A.WT.HP (Carcinogenome)
